Organism: Mus musculus
Source: Enrichr library HDSigDB Mouse 2021
Set type: gene signatures collected for Huntington's disease research
Resource: https://www.hdinhd.org/

Genes (68):
- Abca12 (ATP-binding cassette, sub-family A member 12)
- Acadl (acyl-Coenzyme A dehydrogenase, long-chain)
- Ahctf1 (AT hook containing transcription factor 1)
- Ankrd17 (ankyrin repeat domain 17)
- Arap1 (ArfGAP with RhoGAP domain, ankyrin repeat and PH domain 1)
- Arhgef11 (Rho guanine nucleotide exchange factor 11)
- Armc9 (armadillo repeat containing 9)
- Armcx2 (armadillo repeat containing, X-linked 2)
- Atp6v0a1 (ATPase, H+ transporting, lysosomal V0 subunit A1)
- Cebpz (CCAAT/enhancer binding protein zeta)
- Daglb (diacylglycerol lipase, beta)
- Dcaf1 (DDB1 and CUL4 associated factor 1)
- Ddx18 (DEAD box helicase 18)
- Dennd5a (DENN domain containing 5A)
- Depdc5 (DEP domain containing 5)
- Efcab14 (EF-hand calcium binding domain 14)
- Ell3 (elongation factor RNA polymerase II-like 3)
- Epsti1 (epithelial stromal interaction 1)
- Fam110b (family with sequence similarity 110, member B)
- Fyco1 (FYVE and coiled-coil domain containing 1)
- Heatr5b (HEAT repeat containing 5B)
- Itgb5 (integrin beta 5)
- Kcnrg (potassium channel regulator)
- Lamp3 (lysosomal-associated membrane protein 3)
- Lrpprc (leucine-rich PPR-motif containing)
- Lrrfip2 (leucine rich repeat (in FLII) interacting protein 2)
- LTO1 (ABCE maturation factor)
- Med13 (mediator complex subunit 13)
- Med23 (mediator complex subunit 23)
- Nat10 (N-acetyltransferase 10)
- Ncor1 (nuclear receptor co-repressor 1)
- Nedd1 (neural precursor cell expressed, developmentally down-regulated gene 1)
- Neurl4 (neuralized E3 ubiquitin protein ligase 4)
- Nfx1 (nuclear transcription factor, X-box binding 1)
- Ngdn (neuroguidin, EIF4E binding protein)
- Optn (optineurin)
- Pepd (peptidase D)
- Pi4kb (phosphatidylinositol 4-kinase beta)
- Plec (plectin)
- Prim1 (DNA primase, p49 subunit)
- Rbm43 (RNA binding motif protein 43)
- Rimbp3 (RIMS binding protein 3)
- Rnf10 (ring finger protein 10)
- Rnf31 (ring finger protein 31)
- Rpap1 (RNA polymerase II associated protein 1)
- Sbf1 (SET binding factor 1)
- Set (SET nuclear proto-oncogene)
- Sgk2 (serum/glucocorticoid regulated kinase 2)
- Sh3bp4 (SH3-domain binding protein 4)
- Slc35b3 (solute carrier family 35, member B3)
- Sptan1 (spectrin alpha, non-erythrocytic 1)
- St14 (suppression of tumorigenicity 14 (colon carcinoma))
- Stat5b (signal transducer and activator of transcription 5B)
- Stradb (STE20-related kinase adaptor beta)
- Tbl3 (transducin (beta)-like 3)
- Top3b (topoisomerase (DNA) III beta)
- Topors (topoisomerase I binding, arginine/serine-rich)
- Ttc13 (tetratricopeptide repeat domain 13)
- Ttc17 (tetratricopeptide repeat domain 17)
- Tube1 (tubulin, epsilon 1)
- Tyw1 (tRNA-yW synthesizing protein 1 homolog (S. cerevisiae))
- Ube4b (ubiquitination factor E4B)
- Vac14 (Vac14 homolog (S. cerevisiae))
- Vps8 (VPS8 CORVET complex subunit)
- Wfikkn1 (WAP, FS, Ig, KU, and NTR-containing protein 1)
- Wfs1 (wolframin ER transmembrane glycoprotein)
- Xpot (exportin, tRNA (nuclear export receptor for tRNAs))
- Zrsr2-ps1 (zinc finger (CCCH type), RNA binding motif and serine/arginine rich 2, pseudogene 1)

Gene set: HD-specific Set Of Genes (Cluster 4) PMID28499347
Study: PMID:28499347
